Gene set: AP2B1
Organism: Homo sapiens
Source: Harmonizome dataset CM4AI KOLF21J CRISPRi Gene Perturbation Atlas
Set type: gene perturbation
Association: gene-gene perturbation associations by differential expression of gene A following perturbation of gene B
Measurement: gene expression by RNA-seq
adaptor-related protein complex 2, beta 1 subunit. The protein encoded by this gene is one of two large chain components of the assembly protein complex 2, which serves to link clathrin to receptors in coated vesicles. The encoded protein is found on the cytoplasmic face of coated vesicles in the plasma membrane. Two transcript variants encoding different isoforms have been found for this gene. [provided by RefSeq, Jul 2008] (NCBI Entrez Gene Database, 163)

Increased expression (248):
VIT, COL20A1, CD6, SLC6A4, VWA5B2, TOR4A, ADGRE1, DUXA, PRICKLE4, TNNI1, SOX14, HLX, HLF, GPR75, GGT6, RHOXF2, KLHL33, LIPJ, TBX20, SLC22A14, P2RY8, AKAP3, HNF4A, CFHR4, NCF4,
PNMA5, RNF133, CPLX3, C21orf140, ASGR2, ITIH2, EVPL, SLC22A9, CYP4A22, LOC102724877, TECTB, HBD, COPZ2, TCP11, TOMM20L, OR10A2, SLC22A13, GABRA6, GYPB, ANKRD34A, TMEM217, TNS4, KHDC3L, ANKK1, RNASE6,
CLDN9, SPMAP2L, IRAG2, EIF2S3B, GBP4, UNC93A, YIPF7, TYROBP, CAPN9, MYH6, SIM1, DNAAF1, SQOR, STING1, CCDC198, SPATA31H1, CIMIP2C, PNMA6E, LY6S-AS1, H4C12, ACP4, CLEC20A, TEX13D, MAJIN, PCARE,
OR2T8, C1QTNF9B, TINAG, ZNF683, GDF6, TAS1R3, SAA2, LSP1, TLR6, OVOL3, CXCL16, CD79A, DYNAP, CCDC42, MLANA, TMPRSS4, BDKRB2, XKR3, MYL10, OR52E4, GPR37L1, HTR3B, F5, ABCA8, OR7D2,
FCER2, EMX2, HELT, COL17A1, CIDEA, EGR3, FCN3, IGF1, SAMD7, HLA-DQA1, HCAR1, FAM25G, RGR, TECRL, R3HCC1L, VWF, DLX3, TEX19, KRT17, FNDC9, ADAM7, KLF1, TAS2R50, CYP1A2, NPFFR1,
ANKRD61, PKDREJ, SERINC4, GP2, OR56A3, CNTF, GABRR1, CH25H, ARHGAP20, FNDC8, PRSS33, NPAS4, KCNA2, SCGN, MMEL1, PPP1R3G, HSD17B13, MSMP, ST18, GSC2, PCDHAC2, NLRP3, LY6G6C, VPREB3, RIIAD1,
STRC, TEX26, DRC7, FAM151A, MAGEC3, LRRC38, KCNJ16, HMGB4, ABCD2, GPR50, RTN4RL1, CTSE, DMRTC1, RGS1, RSPH6A, IGFL4, MAOB, OAZ3, DNAJC5G, ZNF660-ZNF197, ATG5, GSDME, LIAS, MPC1, FAM174A,
ABCB5, IKZF5, MANSC4, PADI4, CSF1, PKHD1L1, RIBC1, ZNF469, ADRA1D, CTR9, FEM1B, CCNL1, SUV39H1, AJAP1, ARHGAP19, CIPC, ANKRA2, LHFPL2, SOX30, IQCJ, YTHDC2, RNF13, CNKSR3, TNMD, SGCG,
PRSS21, AFAP1L1, MAP4K5, PYGL, GOLGB1, CEBPA, TNFSF9, DGKB, RAB11FIP5, PABPC1L, TARS2, FAM156A, SPA17, BHLHE40, DEFB134, ASAH1, HERC1, RAPGEF6, PGPEP1, LARP1, NELFE, DGKZ, RIC1, SCAMP1, FABP6,
CALCB, TERF1, TMEM25, AMOT, CD24, CUL4B, CAMLG, ESPNL, GPNMB, FOXP4, KCTD21, ANKRD18B, PEF1, CELSR3, PCIF1, IL18, ZBTB11, GGNBP2, CABLES2, ZNF18, DEPTOR, DOCK8, ATRN

Decreased expression (111):
- CLUL1 (clusterin like 1)
- ODAD4 (outer dynein arm docking complex subunit 4)
- CD200R1L (CD200 receptor 1 like)
- SLC44A4 (solute carrier family 44 member 4)
- PADI2 (peptidyl arginine deiminase 2)
- AP2B1 (adaptor related protein complex 2 subunit beta 1)
- KCNRG (potassium channel regulator)
- NGB (neuroglobin)
- PCDHGB5 (protocadherin gamma subfamily B, 5)
- STARD6 (StAR related lipid transfer domain containing 6)
- RSPH14 (radial spoke head 14 homolog)
- GJB3 (gap junction protein beta 3)
- LRRIQ3 (leucine rich repeats and IQ motif containing 3)
- NRROS (negative regulator of reactive oxygen species)
- HCST (hematopoietic cell signal transducer)
- TSHZ1 (teashirt zinc finger homeobox 1)
- ALDH1A1 (aldehyde dehydrogenase 1 family member A1)
- TMPRSS7 (transmembrane serine protease 7)
- S100B (S100 calcium binding protein B)
- C10orf90 (chromosome 10 open reading frame 90)
- LCP2 (lymphocyte cytosolic protein 2)
- ZC3H8 (zinc finger CCCH-type containing 8)
- LONRF2 (LON peptidase N-terminal domain and ring finger 2)
- RGPD1 (RANBP2 like and GRIP domain containing 1)
- TEKTIP1 (tektin bundle interacting protein 1)
- INSM1 (INSM transcriptional repressor 1)
- DMBX1 (diencephalon/mesencephalon homeobox 1)
- FGF18 (fibroblast growth factor 18)
- ERVV-2 (endogenous retrovirus group V member 2, envelope)
- MEP1B (meprin A subunit beta)
- ZNF750 (zinc finger protein 750)
- ANKRD55 (ankyrin repeat domain 55)
- PRB3 (proline rich protein BstNI subfamily 3)
- GJA4 (gap junction protein alpha 4)
- PVALEF (parvalbumin like EF-hand containing)
- SPMIP2 (sperm microtubule inner protein 2)
- PROB1 (proline rich basic protein 1)
- ACTA1 (actin alpha 1, skeletal muscle)
- TBX22 (T-box transcription factor 22)
- ADGRD2 (adhesion G protein-coupled receptor D2)
- MED21 (mediator complex subunit 21)
- BEND5 (BEN domain containing 5)
- OTUB2 (OTU deubiquitinase, ubiquitin aldehyde binding 2)
- KIFC2 (kinesin family member C2)
- TPGS2 (tubulin polyglutamylase complex subunit 2)
- CCDC81 (coiled-coil domain containing 81)
- CDC50A (cell division cycle 50 P4-ATPase accessory subunit A)
- AKAP5 (A-kinase anchoring protein 5)
- TCIRG1 (T cell immune regulator 1, ATPase H+ transporting V0 subunit a3)
- AOC2 (amine oxidase copper containing 2)
- CAMK2D (calcium/calmodulin dependent protein kinase II delta)
- PNPO (pyridoxamine 5'-phosphate oxidase)
- UBA1 (ubiquitin like modifier activating enzyme 1)
- SUCLG1 (succinate-CoA ligase GDP/ADP-forming subunit alpha)
- CCDC184 (coiled-coil domain containing 184)
- TMSB15C (thymosin beta 15C)
- CDC50B (cell division cycle 50 P4-ATPase accessory subunit B)
- PLAGL1 (PLAG1 like zinc finger 1)
- GALK1 (galactokinase 1)
- RYR3 (ryanodine receptor 3)
- CAMK1G (calcium/calmodulin dependent protein kinase IG)
- HGS (hepatocyte growth factor-regulated tyrosine kinase substrate)
- PRMT2IP (PRMT2 interacting protein)
- ZNF892 (zinc finger protein 892)
- KLHL7 (kelch like family member 7)
- EIF3I (eukaryotic translation initiation factor 3 subunit I)
- SLC31A1 (solute carrier family 31 member 1)
- DRC11 (dynein regulatory complex subunit 11)
- MPHOSPH6 (M-phase phosphoprotein 6)
- P4HA1 (prolyl 4-hydroxylase subunit alpha 1)
- CDC25B (cell division cycle 25B)
- G0S2 (G0/G1 switch 2)
- NLN (neurolysin)
- ADAM12 (ADAM metallopeptidase domain 12)
- ADAM33 (ADAM metallopeptidase domain 33)
- FDX2 (ferredoxin 2)
- CIAPIN1 (cytokine induced apoptosis inhibitor 1)
- ZCCHC17 (zinc finger CCHC-type containing 17)
- PNMA3 (PNMA family member 3)
- RNPEP (arginyl aminopeptidase)
- PTRH2 (peptidyl-tRNA hydrolase 2)
- RAB3IP (RAB3A interacting protein)
- ACSM6 (acyl-CoA synthetase medium chain family member 6)
- FBXL7 (F-box and leucine rich repeat protein 7)
- OLFML2A (olfactomedin like 2A)
- CHIC2 (cysteine rich hydrophobic domain 2)
- SLC36A1 (solute carrier family 36 member 1)
- MASP2 (MBL associated serine protease 2)
- SKAP1 (src kinase associated phosphoprotein 1)
- EPHX4 (epoxide hydrolase 4)
- ELP6 (elongator acetyltransferase complex subunit 6)
- SERTAD1 (SERTA domain containing 1)
- AP2M1 (adaptor related protein complex 2 subunit mu 1)
- SYNPO2 (synaptopodin 2)
- UNC80 (unc-80 subunit of NALCN channel complex)
- HIC2 (HIC ZBTB transcriptional repressor 2)
- NAA80 (N-alpha-acetyltransferase 80, NatH catalytic subunit)
- SH3GLB1 (SH3 domain containing GRB2 like, endophilin B1)
- SFR1 (SWI5 dependent homologous recombination repair protein 1)
- RXRA (retinoid X receptor alpha)
- RFX2 (regulatory factor X2)
- SERF1B (small EDRK-rich factor 1B)
- GDI2 (GDP dissociation inhibitor 2)
- ATP6V1D (ATPase H+ transporting V1 subunit D)
- GNB3 (G protein subunit beta 3)
- GTPBP10 (GTP binding protein 10)
- BBS2 (Bardet-Biedl syndrome 2)
- PRKCE (protein kinase C epsilon)
- DGKI (diacylglycerol kinase iota)
- ELAVL1 (ELAV like RNA binding protein 1)
- PDGFRL (platelet derived growth factor receptor like)
